Organism: Homo sapiens
Source: Harmonizome dataset NIBR DRUG-seq U2OS MoA Box Gene Expression Profiles
Set type: drug perturbation
Association: gene-drug perturbation associations by differential expression of gene following drug perturbation
Measurement: gene expression by RNA-seq

Increased expression (1):
RPS5

Set: BD-12-CM09_10uM
Dose=10uM, 3-[({4-[4-({[1-(2-Chlorophenyl)ethoxy]carbonyl}amino)-3-methyl-1,2-oxazol-5-yl]phenyl}methyl)sulfanyl]propanoic acid, Lysophospholipid edg2 (LPA1) Receptor Antagonists;LPAR1 antagonist;Lysophospholipid edg7 (LPA3) Receptor Antagonists;LPAR3 antagonist targeting LPAR1, LPAR3 (Novartis, 10367662)
Link: https://pubchem.ncbi.nlm.nih.gov/compound/10367662
